# BRD-A19633847_PERHEXILINE MALEATE_SNUC4_6.0_h_10.0_um

Organism: Homo sapiens
Source: Harmonizome dataset LINCS L1000 CMAP Signatures of Differentially Expressed Genes for Small Molecules
Set type: small molecule perturbation
Association: gene-small molecule associations by differential expression of gene following small molecule perturbation
Measurement: gene expression by L1000 assay

Increased expression (86):
TSC22D1, MAN2A1, CD24, H2BC4, ACSL1, IER3, EGR1, MAP1B, TXNIP, NPC1, ACKR3, C6orf62, INSIG1, ATF3, AREG, HBP1, DUSP4, TIPARP, DYNLT1, DCN, TCIM, SULT1C2, CES1, CTH, EVI2A,
KDM3A, DDIT4, AKR1B10, DAAM1, H2AC6, LAMB3, NSDHL, PRKCD, AQP1, IGF2BP3, GARRE1, HNRNPH1, NDRG1, DDIT3, JUP, SLC38A1, CNPY3, CLGN, RTN1, TNFAIP2, KRT7, KYNU, ATP2B1, HOPX, GTPBP2,
NTRK2, CD9, RGS5, EIF2AK3, FDFT1, BMP2, TSC22D3, CSTA, CCL20, 1060P11.3, ASNS, PTN, LAMA3, DST, HERPUD1, CYTH1, NIBAN1, COL4A5, IFNGR1, EZR, DKK1, AKAP12, EIF5A, SCGB2A1, CD55,
SCGB1D2, DUSP1, FGFR2, DNAJB9, KRT17, TIAM1, SCGB2A2, KCNK1, BTG2, TUFT1, SDC4

Decreased expression (59):
ALDH5A1 POLR2L CD81 LEF1 IGL PTDSS1 HOXC6 SPINK5 B3GNT1 MAGEA3 SPR CLCA1 SLC4A4 PSMB8 CA1 SERPINF1 STEAP1 PXMP2 MRPL16 CKB MAN1A1 IARS2 CANT1 CLEC11A SKP2
CHL1 IFITM2 ID3 SORD NRN1 CRELD2 TARBP1 COL11A1 SLC26A2 HMOX1 CTSZ ITGA4 RPL39L ENDOD1 CXCL12 NME4 SPON2 FCGBP MUC2 FCGRT CD59 MRPS2 TOX PDHX MARCKSL1
SMYD2 SIRT3 MAGEA6 B4GALT6 CHPT1 C1S FABP5 HOXB7 TGFBI
